Organism: Homo sapiens
Source: Enrichr library LINCS L1000 CRISPR KO Consensus Sigs
Set type: genes differentially expressed after knockdown, knockout, mutation or overexpression of the named gene
Resource: https://maayanlab.cloud/sigcom-lincs/#/Download

Up-regulated or higher (246):
ABAT, ABHD11, ABHD2, ACAA2, ACSF2, ACTA1, ADAM10, ADAT1, ADGRE2, ADIRF, AKR1C1, AKR1C2, AKR1C3, ALB, ALDOB, ANK3, ANKRD10, ANXA2, APOB, AREG, ARG2, ASNS, ATF3, ATP6V1F, AUTS2,
BEX1, BEX3, BEX4, BFAR, BLNK, BST2, BTBD3, C2CD2, CA2, CADM1, CAST, CBX1, CCL5, CCN2, CD9, CDH1, CFD, CGA, CHST2, CIAPIN1, CLDN3, CLIC5, COBLL1, COL4A5, COQ9,
COX5A, CST1, CST4, CUX1, CX3CR1, CXADR, CXCL13, CXCL14, CXCR4, CYC1, CYFIP2, DACH1, DCLRE1C, DHRS2, DKK1, DMAC2L, DNAJA1, DNAJA3, DNAJC12, DNM1L, DNTT, DSP, DUSP6, EPCAM, ERBB2,
ERBB4, ETFA, ETS2, EXT1, FABP1, FAM162A, FERMT2, FGD6, FHL1, FKBP14, FLRT3, FXYD3, FZD10, FZD7, GAL, GATA3, GCH1, GDE1, GLDC, GOLGA8A, GPM6B, GPRC5A, GRB7, GUCY1A1, GULP1,
HACD2, HIP1, HMG20B, HSPA1A, HSPD1, ID1, ID3, IDH3A, IGFBP6, IL13RA2, IL7R, IMPA2, INPP4A, ISG15, ISL1, ITGA6, ITGB4, KLF5, KLHL41, KRT14, KRT17, KRT18, KRT20, LAGE3, LAMP3,
LEF1, LIMCH1, LPAR1, LPIN1, LRRC17, LTF, LUM, LY6E, MAB21L2, MAFB, MAGEA1, MAGEA12, MAGEA3, MAGEA6, MCL1, MEIS1, MKNK2, MLXIP, MMP11, MOK, MXRA7, MYBPC1, NEBL, NELL2, NPRL2,
OAT, OXR1, OXTR, PAK1, PAM, PAX5, PCCA, PCDH9, PCLAF, PDGFC, PDLIM2, PERP, PF4, PIGP, PIK3R4, PLEKHJ1, PLEKHM1, PMAIP1, POLR3E, POSTN, PPBP, PPL, PRAME, PRKAR2B, PRNP,
PTGER2, PTGER4, PTPRK, RAB40B, RASA4, RBBP8, RBMS1, RBP4, RCAN1, RCN2, RETREG1, RFC5, RNFT1, RSAD2, RSRP1, S100A14, S100A8, SAMD9, SCD5, SCGB2A2, SCN3A, SEMA3C, SERPINB5, SLC16A5, SLC2A6,
SLC38A1, SLCO3A1, SLIT2, SLN, SPINK1, SPINK2, SPP1, SPTSSA, ST6GALNAC2, STK39, SURF1, SYCP2, SYNM, SYT1, TACSTD2, TASOR2, TCF7L2, TCIM, TDRD7, TENT5A, TFF1, THSD7A, TIMM13, TIMP3, TLE4,
TMEM230, TNFAIP6, TNFRSF10B, TNNC1, TNNI2, TNNT1, TOM1L1, TP63, TRIM29, TUBB2B, UQCRC2, USP6NL, UXS1, VEGFA, XAF1, XPO7, ZMAT3, ZNF277, ZNF43, ZNF652, ZNF91

Down-regulated or lower (244):
CXCL6, MMP10, DPYSL3, CLDN10, KCNK1, CYBA, RNH1, FABP7, PON2, VAT1, COMP, ACBD3, IL13RA1, CDKN2C, HNRNPL, RBM3, GNPAT, FHOD3, SNCAIP, PHACTR1, CCND2, CDC25A, C7, EPS8, TIE1,
NUCKS1, MIA3, SPRY1, CD59, CYP39A1, G3BP1, IFI6, PIGR, EIF5A, ELOVL5, KLK11, CHI3L1, MUC4, LHFPL6, SERPINB3, CP, MUC5AC, TUBA4A, TGFBI, AGA, SAE1, LCN2, HSPA12A, DGKZ, ELANE,
RAB38, PPP1R15A, ARFGAP2, PROM1, HEATR1, GALC, MNS1, CORO1A, PFN1, P4HB, DEFB4A, CELSR1, TGM2, ALDH7A1, IL17RB, GCNT3, SPTBN1, TARBP1, MPO, DEPTOR, TMEM204, FZD1, MORC4, SMG7, CYBB,
SLC1A3, ADAM28, AK4, TRMT5, GOLPH3L, COX7A1, NUAK1, UGCG, FMO2, KCND3, ADGRG1, COG4, CYTL1, LYN, EMX2, PTGIS, SPON1, CD34, CA12, SLC12A8, MUC5B, ST6GAL1, CCNA1, CXCL8, WFDC2,
EHF, IGFBP4, EDN1, SERPINB9, STXBP6, LIPG, KLHL21, ALDH3A1, IFITM1, NUCB1, FASN, POLE2, LDB2, ABCF1, CD40, GSTA4, NSG1, TOMM20, SERPINB4, PSMD10, CLEC2B, TAPBP, GSTA1, MAMLD1, IARS2,
SLC43A3, WFS1, RTN3, SCD, IER2, RETN, PRPS1, AQP5, MMP9, SLC6A14, COG2, LRIG1, SCARB1, IL6R, TOR3A, ORC1, RBPMS, CXCL12, PON3, ATXN1, KLK10, KIF20A, COL15A1, HSD11B1, GOLT1B,
KCTD3, ANP32E, BHLHE41, SPA17, GAPDH, CDH5, SERPINB1, SRPX, TAGLN2, ALDH1A1, MLPH, SPAG7, ANO1, FUT8, SPRY2, PRKACB, ARMCX6, PGBD5, PPP1R3C, ANOS1, DESI2, EPHX1, CD27, WWOX, PDHX,
ADH1C, DHRS9, PRG2, HNRNPH2, ARF1, VTCN1, PEG3, SFRP4, ALDH2, NT5DC2, ATP1A1, PIEZO1, RBBP5, CDH3, CYP11A1, COXFA4L2, VWA1, LTBP3, ZBTB18, PRTN3, PLAAT4, ERLIN2, OS9, SCAND1, TCN1,
CTNNB1, PDZK1IP1, DNAJB6, TOR1AIP1, IFITM3, DHCR24, CALR, FGFR3, CD81, SLC25A13, SGCB, RGCC, MARCKSL1, INHBB, KCTD12, COL21A1, PLA1A, GCHFR, DPP4, STX6, IER3, CDC42BPA, MYRF, BAMBI, DIPK1A,
MAPK13, KIFAP3, EFNB2, SERPINE2, FAM107A, PBX1, TXNIP, KLK8, CDH6, ZNF395, SPARCL1, CRELD2, CASP2, MRPS35, EYA2, NMU, KCNN3, LGALS1, NUPR1

Gene set: SCYL3
